CRCGN010_HEPG2_24H:C12
Homo sapiens, Harmonizome dataset Carcinogenome Chemical Perturbation Carcinogenicity Signatures

1-phenyl-2-thiourea 1.27 um perturbation at 24 h in HEPG2 (Carcinogenome)

Set type: small molecule perturbation
Association: gene-small molecule perturbation associations by differential expression of gene following small molecule perturbation
Measurement: gene expression by L1000 assay

Increased expression (28):
P4HTM, MAP7, INPP4B, CSK, MLLT11, STAP2, NR1H2, PPARG, CBR3, MAMLD1, ADRB2, UBQLN2, TATDN2, ABCC5, VAV3, E2F2, ABHD6, NR3C1, RAB21, SLC27A3, TIAM1, UFM1, CEMIP2, DIPK1A, PRR15L,
ZFP36, KDM5A, RAB43

Decreased expression (31):
LDHD TLCD3A PCNA COG7 NRIP1 C2CD5 HSD17B11 DSG2 MRPS16 CD58 FAIM HERPUD1 TIMM9 TARBP1 PCCB ITFG1 PCK2 PKIG GNAS RPIA ADI1 TRIB3 SUPV3L1 ZMIZ1 FIS1
FABP5 ITGB1BP1 PSRC1 CHCHD7 TCEAL4 CDC25B
